Organism: Homo sapiens
Source: Enrichr library Sciplex Drug Perturbation Signatures 2025
Set type: genes differentially expressed after treatment with a drug or compound
Resource: https://jaspar.elixir.no/

Up-regulated or higher (497):
ABCC1, ABCF2, ABO, ACBD3, ACSL3, ACSM3, ACTR2, ACVR1, ADAMTS14, ADGRB3, ADGRL1, ADNP, AEBP2, AFF1, AFF4, AGAP1, AGL, AGO3, AGPAT3, AGPAT4, AGPAT5, AHCYL1, AHCYL2, AK1, AKAP8L,
ALDH1A2, ANK3, ANKIB1, ANO6, ARHGAP12, ARHGAP35, ARHGEF6, ARID1A, ARID3B, ARL5A, ATF6, ATG2A, ATL2, ATL3, ATOSA, ATP1A4, ATP5PB, ATP6V0A1, ATP6V1A, ATP6V1C1, ATRN, BAHD1, BAZ2A, BCR, BMP2K,
BNIP3L, BRD4, BRIP1, BRWD1, BTNL9, C5AR1, CAB39, CAPRIN1, CARD8, CARS1, CASK, CBL, CCAR1, CCDC32, CCDC91, CCDC92, CCNL2, CD2AP, CD53, CDC14A, CDC42BPA, CDC45, CDIN1, CDK13, CELF1,
CFDP1, CFH, CHD9, CHST11, CLASP1, CLASRP, CLCN3, CLEC16A, CLSPN, CLTC, CMIP, CNKSR3, CNOT10, CNOT4, CNOT6L, CNTNAP2, COMT, COP1, COQ8B, CORO1C, CPSF1, CRPPA, CTDSPL2, CUL1, CUX1,
CYRIB, DAG1, DARS1, DDX6, DEK, DHFR, DHX32, DLG1, DLGAP4, DMXL1, DNAJC3, DNASE1, DNM2, DOCK8, DOK7, DSCAM, DYNC2I1, DYRK1A, EGLN3, EIF3H, EIF4G3, ELAPOR2, ELF2, ELOVL6, ELP4,
EPB41, EPS15, EPS15L1, ERAP1, EXO1, EXOC6B, FAM13A, FAM13B, FAM174B, FAM20B, FAM241A, FBH1, FBXL20, FGD6, FLVCR1, FNBP1, FNBP4, FNDC3A, FOXP1, FRYL, FTO, FYCO1, FZD4, GAB2, GABRE,
GABRG3, GAD1, GARRE1, GATA2, GATAD2B, GDNF, GFOD1, GGT7, GINS1, GNB1, GNGT1, GPANK1, GPC5, GSTCD, GTF2IRD1, GULP1, H2AC6, H3-3B, HADHB, HBZ, HECTD4, HELZ, HERC1, HIP1, HMGCS1,
HNRNPF, HOMER2, HOOK2, HPS1, HS2ST1, HS3ST3A1, HSPG2, IDH1, IGF2R, IKBIP, IL12RB2, INTS6, IP6K1, IPMK, IQCB1, IST1, ITGA5, ITGB3BP, JAK2, JARID2, KANSL1, KAT6B, KATNAL1, KCMF1, KCNH2,
KDM1A, KDM4B, KDM4C, KIAA1328, KIF13A, KIF13B, KIF2A, KLHL20, KLHL23, KLHL5, LARP1, LATS1, LDLR, LGR4, LIMD1, LIN52, LMNA, LNX1, LPIN1, LRBA, LRCH3, LRSAM1, LSM2, LUC7L3, MAGT1,
MAP3K14, MAP3K2, MAP3K7, MAP4K3, MAPK8, MAPK9, MARCHF8, MARK4, MAST2, MBNL1, MBNL2, MCM10, MCPH1, MED27, METAP1, MFAP1, MFSD11, MIDEAS, MINK1, MIPOL1, MPHOSPH8, MSI2, MSN, MTHFR, MUSK,
MXD1, MYB, MYH10, MYO1F, N4BP2L2, NAA15, NABP1, NANS, NAP1L1, NAV1, NBPF12, NCOA1, NCOA6, NCOR1, NCOR2, NDRG1, NEDD4L, NEMF, NF1, NFAT5, NFATC3, NGLY1, NHSL3, NLK, NOP58,
NPC1, NPRL3, NR2C2, NR6A1, NRDC, NSD1, NSD2, NSD3, NSMCE2, NUDCD1, NUFIP2, NUP62, NVL, OGA, OGDH, ORAI2, ORC4, OSBPL9, PCBD2, PCDH9, PCED1B, PCSK6, PDE3B, PDE8A, PEAK1,
PHC3, PHF12, PHF14, PHF21A, PI4KA, PIGU, PIK3C2A, PIP4K2A, PMEPA1, PNRC1, PPARGC1B, PPM1G, PPP1R2, PPP2R5E, PRAME, PRC1, PRKAR2A, PRRC2B, PRXL2C, PSMA5, PSMD1, PTGES2, PTH2R, PUS1, R3HDM2,
RAB3GAP1, RAB6A, RAB7A, RAB8B, RABGAP1L, RACK1, RAD51B, RALGAPA2, RB1CC1, RBM15, RBM23, RC3H1, RHAG, RLF, RNASEH1, RNF115, RNF138, RNF145, ROBO2, RPL14, RPL28, RPL3, RPL32, RPRD2, RPS6KC1,
RPS9, RSRP1, RTN3, RTN4, RUSC2, RYBP, S100PBP, SAMD4A, SARS2, SASH1, SBNO1, SCAF11, SCAND3, SCAPER, SCFD1, SCN9A, SEC11A, SEC13, SELENOI, SENP1, SEPTIN6, SEPTIN7, SERBP1, SERTAD2, SETD5,
SGMS1, SIRT2, SLC27A2, SLC35G2, SLX4IP, SMARCC1, SMURF1, SNRNP200, SNTB2, SNX1, SNX29, SNX5, SOD2, SORBS1, SORCS1, SORT1, SOS1, SPAG9, SPATS2, SPC25, SPRED1, SPTLC2, SQSTM1, SREBF2, SRPK2,
SRRM1, SSH2, ST8SIA6, STAM, STARD3, STAU2, STEAP1B, STK24, STX5, SUCLG1, SUFU, SUPT3H, SYNGAP1, SYTL2, TAF3, TAFA2, TANGO2, TBC1D31, TBC1D5, TEC, TENT2, TET1, TET2, TEX9, TFDP2,
TGOLN2, THOC2, THRAP3, THSD4, TLK1, TMED10, TMEM116, TMEM120B, TMEM165, TMEM65, TMOD3, TNRC6A, TNRC6B, TNRC6C, TP53BP1, TRA2A, TRIM27, TRIM37, TRPS1, TTC28, TUBB, TUT4, TXK, UBE2D2, UBE2H,
UBE2L3, UBE4B, UBR3, UBXN11, UIMC1, USP12, USP15, USP3, USP34, USP8, USP9X, UVRAG, VAPA, VGLL4, VPS53, VWDE, WAC, WASHC5, WASL, WDR47, WDR62, WT1, WWOX, XKR3, XRCC6,
YARS1, YY1, ZBTB4, ZCCHC7, ZFAND3, ZFAND6, ZFPM1, ZGRF1, ZMIZ1, ZMYM4, ZMYM5, ZNF143, ZNF148, ZNF292, ZNF440, ZNF445, ZNF791, ZNF804B, ZNF846, ZRANB2, ZSWIM3, ZXDC

Down-regulated or lower (498):
AAK1, ABCA7, ABCC5, ABI2, ACO2, ACTN4, ACTR3, ADGRE5, ADGRV1, AHCY, AIG1, AKAP9, AKR1C1, ANGPT1, ANKRD11, ANKRD17, ANKRD27, ANTXR2, AOPEP, AP2M1, APBA2, APOO, AQR, ARFGEF1, ARHGAP11B,
ARHGAP21, ARHGAP6, ARID3A, ARID4B, ARL15, ARPC2, ASF1B, ASPM, ATAD2, ATAD3A, ATF7IP2, ATM, ATP5MC3, ATP6AP1, ATXN2, ATXN7L1, BAZ1A, BCL2L1, BDP1, BLZF1, BRAF, BUB1B, CALR, CAMKMT, CARD11,
CCDC137, CCDC14, CCDC57, CCNF, CCNI, CCNY, CDC27, CDKAL1, CENPF, CENPN, CEP128, CEP85L, CFAP161, CFAP20DC, CFLAR, CHCHD3, CHD4, CHD7, CHKA, CLIP1, CLSTN1, CMC4, CNOT1, COASY, COG5,
COG7, COX8A, CPEB3, CPED1, CPQ, CRLF3, CSDE1, CSNK2A2, CTNNA1, CTNND1, CTPS1, CUL4A, CUTA, CYB5B, CYBA, CYFIP1, DBT, DCBLD2, DCHS2, DCTN4, DDHD1, DDI2, DDX56, DENND1A, DFFA,
DHX15, DHX30, DIAPH1, DIDO1, DLGAP3, DNAH14, DNAJC11, DNAJC6, DOCK11, DROSHA, DST, DTNBP1, DYNC1H1, DYNC1LI1, DYNLL1, ECPAS, EEF2K, EFHC1, EFTUD2, EHMT1, EIF1, EIF3B, EIF4G1, EIF5, EIF5B,
ELP3, EML2, ENSA, EPC2, EPRS1, ERI3, ESRRA, ETFA, ETNK1, ETV6, EXOC4, EXT1, FAF1, FAM120A, FAM171A1, FARS2, FASTKD1, FBXL13, FBXL2, FCHSD2, FDFT1, FDPS, FGF13, FLNA, FLNB,
FLT1, FN1, FOXK2, FTH1, FTL, FUBP3, G3BP1, GALNT1, GALNT11, GALNT15, GAPDH, GART, GATAD1, GCN1, GFPT1, GGNBP2, GLMN, GLUL, GOLGA3, GOLGA4, GOLPH3, GOSR1, GPATCH4, GPHN, GPHRA,
GSK3B, GSPT1, GTF2E2, GTF2H1, H2BC8, HACD3, HBG2, HEATR1, HMGXB4, HNRNPA2B1, HNRNPD, HNRNPU, HOMER1, HPCAL1, HSP90AA1, HSP90AB1, HSP90B1, HSPA5, IDE, IGF2BP2, IMMP2L, INO80, IQGAP1, ITFG1, ITPR1,
KATNA1, KAZN, KDM3B, KDM6A, KHDRBS1, KIAA0319L, KIF14, KIF20B, KIF21A, KIFC3, KLHL18, KMT2C, KNL1, KRT18, KTN1, LEPROT, LIMS1, LIN9, LPCAT3, LRP8, LUC7L, LYN, MACF1, MAN1A2, MAP3K20,
MAP3K4, MAP7D1, MAPK1, MAPK14, MARCHF3, MARK3, MBTD1, MCM4, MDN1, MECR, MED13, MEIOB, MEIS2, METAP1D, METTL15, MIB1, MKI67, MLEC, MLLT10, MMS22L, MRPL13, MRPL48, MRPS27, MTHFD1L, MTIF2,
MTO1, MTOR, MTREX, MVD, MYCBP2, MYO19, MYO1D, MYO9B, NAP1L4, NARS2, NASP, NCALD, NCOA2, NDE1, NDUFV1, NEB, NFATC2IP, NFE2, NFIA, NFYC, NIBAN1, NIPAL3, NLN, NME1, NMU,
NONO, NOP2, NPAT, NSRP1, NT5DC1, NUDC, NUDT5, NUP133, NUP214, NUP93, NUSAP1, ORC5, OSBP, P4HB, PA2G4, PABPC1, PAIP2, PARD3, PCM1, PCSK7, PDCD6IP, PDIA6, PDXDC1, PFKFB3, PHGDH,
PHTF1, PHYKPL, PICALM, PITPNM2, PITRM1, PITX1, PKM, PKP4, PLCB1, PLCL1, PLEKHB2, POLA1, POLE2, POM121C, PPIL2, PPP1R12A, PPP1R21, PPP2R5C, PPP5C, PRKCI, PRKCQ, PRMT5, PRPF40A, PSMC2, PSMD14,
PSME4, PSTPIP2, PTBP2, PTP4A2, PTPN1, PTPN12, PTPN7, PXDN, QKI, QSER1, RAB33B, RAB3GAP2, RABEPK, RAD9A, RAI14, RARS2, RASA2, RBBP8, RBM19, RBM41, RERE, RFWD3, RFX3, RHCE, RICTOR,
RINT1, RIPOR3, RNASE1, RNF10, RNF168, RPL15, RPL27A, RPL35A, RPL38, RPS16, RPS18, RPS19, RPS8, RPSA, RUFY2, RUNX1, SAE1, SAMSN1, SCAF8, SCAI, SCG3, SCMH1, SEC24B, SECISBP2L, SEPTIN11,
SERF2, SERP1, SETD2, SETX, SFPQ, SFTPA2, SINHCAF, SLC10A7, SLC16A1, SLC1A5, SLC25A37, SLC2A3, SLC30A6, SLC35D4, SLC38A1, SLC39A11, SLC6A6, SLC7A11, SLC9A1, SMARCA5, SMYD3, SNX3, SPRED2, SPTBN1, SREBF1,
SRGN, SRMS, SRPK1, SRRM2, SRSF3, SRSF4, SSB, SSBP2, SSR1, SSU72, ST6GAL1, STAMBP, STAT3, STIM1, STXBP4, SUMF1, SYNJ1, SZRD1, TAF1, TAF2, TAGLN2, TAPT1, TASOR2, TASP1, TBC1D22B,
TBL1X, TBL1XR1, TCF12, TCP1, TFRC, THEM4, TJP1, TLN1, TMBIM6, TMCC1, TMEM131, TMEM209, TMEM87A, TMOD1, TMPO, TNIK, TNNT1, TNPO1, TOP2B, TPM3, TPR, TRIM24, TRIM28, TRIM44, TRIM66,
TRIP12, TSC22D2, TSLIG1, TTC17, TUBA1C, TUFM, TYW1, UAP1, UBA6, UBAC1, UBE3A, UBR1, UBR4, UBXN4, UCK2, UPF1, URB1, USP25, USP37, USP48, VCL, VKORC1L1, VMP1, VPS13B, VPS29,
VRK1, VTI1A, WDR70, WRN, XIAP, XPO1, XRCC5, YME1L1, ZBTB40, ZDHHC14, ZDHHC9, ZKSCAN1, ZMPSTE24, ZNF121, ZNF124, ZNF326, ZNF407, ZNF431, ZNF562, ZNF611, ZNF644, ZNF655, ZSWIM6

Gene list: K562 ITSA-1 10NM 24H
